oxindole-I
Homo sapiens, Enrichr library LINCS L1000 Chem Pert Consensus Sigs

Set type: genes differentially expressed after treatment with a drug or compound
Resource: https://maayanlab.cloud/sigcom-lincs/#/Download

Up-regulated or higher (241):
LPP, EIF1AY, RAB6A, SAV1, PCK2, CAPG, YBX3, SVIL, PCSK1, CDA, ARG2, MEIS2, STK24, MUC16, RNF167, IFT57, SUSD4, CRABP1, SC5D, PUM2, ANXA3, RPS4Y1, ANXA1, SIK1, CXADR,
MT1E, TACC2, MUC4, RND3, MAOA, RIPK4, ZIC1, FXYD5, RCN1, KRT15, GPATCH8, SST, PFN2, NR4A2, SERTAD2, EAPP, TFAP2C, KRT7, MSMB, WWC1, MT1H, CEBPG, MT1X, ST14, UGP2,
SCGB1A1, MYCL, ASAP2, PTP4A3, CLDN4, FAM131A, FZD6, MT1F, ITGB1BP1, ATP6V1D, KLF9, TLK1, ASS1, KLK3, ARCN1, SCG5, TBC1D8, ID3, AMOTL2, E2F2, TLE5, TRIM44, ARHGAP29, CEBPD, CLDN7,
DOCK3, COL4A6, PLK2, HEBP2, SMAD4, BEX4, PRKAR2B, TRIB3, DDIT4, RIPK2, GABRP, CD40, EFNA1, TMEM158, TM4SF1, CXCL1, NR1D2, YME1L1, PODXL, SLC9D1, ZYX, TFPI2, CAV2, CDCA4, XPOT,
KRT19, TLE2, FABP7, TRIM36, ZNF165, MEX3C, CCNI, USP9Y, ARRB2, NUPR1, ME2, FOXD1, CEP70, KRT13, ACTG2, ZBED2, KCNK3, EHF, PLAAT1, BASP1, STC2, CRABP2, ARMCX2, CNOT4, LXN,
CCN1, MYC, PROM1, IGF2BP3, NR1H2, OLFM4, AZIN1, AKR1B1, INHBE, LITAF, LCN2, NBEA, ATF3, CLDN3, MYOF, RARRES1, TACSTD2, PDE2A, HERPUD1, EIF3D, ZHX2, LTA4H, TBC1D1, PRSS16, KLK11,
LRIG1, GREB1, NXN, KPNA4, PITX1, KLHDC10, PDE9A, ZBTB10, CLMN, TGM2, TNFAIP2, LMO4, BID, CCDC86, CBS, KRT18, EGR1, IFRD1, CLCA4, IRF1, BCL11A, EIF4B, HDAC9, MSLN, PEG10,
YPEL5, RNF41, COBL, HLA-DQA1, MT1HL1, LOXL2, KCMF1, EPN2, SLPI, LY6H, NPTX2, LGALS1, RGCC, SKAP2, NBL1, BTG2, VTCN1, HHEX, NMU, AP1M2, PPP1CB, SH3TC1, ATF4, NPTXR, G0S2,
SCRN1, KYNU, TGFBI, CREB3L2, ID1, FOXC1, FOXF1, CAMK2N1, RSL1D1, FOSB, RAB25, GALC, KDM5D, CYP1B1, FABP5, KRT23, HMOX1, ASNS, DPYD, DHRS3, CA11, NCK1, MDFIC, ALDH1A3, KCNG1,
CSGALNACT1, STC1, SOD2, NEFH, SOCS2, GNAS, GALNT12, TGFA, SNX10, ADM, COTL1, GPX3, CPE, TMEM231, AHCYL1, CITED2

Down-regulated or lower (248):
ABCA8 ABCB1 ABHD3 ACSL5 ADIRF ADRA2A AGR2 AGT AK1 AKR1C1 AKR1C3 ALOX5AP AMDHD2 AMIGO2 AOC1 APOD AQP1 ASPA AUTS2 BST2 C2CD5 C3AR1 CALML3 CALML5 CCL19
CCN3 CCR1 CCR7 CD248 CD69 CDC20 CDC45 CDH11 CDH17 CDH2 CEACAM5 CEACAM6 CFI CFTR CLCA2 CLIC5 COL14A1 COL3A1 COL6A3 CPA3 CST1 CST3 CST4 CTSH CTTN
CXCL10 CXCL12 CXCL14 DAAM2 DAPK1 DCN DCPH1 DHFR DIPK1A DKK1 DNAJA3 DSG3 DST DTL ECI2 ECM1 ECM2 ELP1 ENPP2 EPS8 ERGIC2 ESF1 ETNPPL F13A1 FADD
FANCI FAR2 FASTKD5 FAXDC2 FBLN5 FILIP1L FIS1 FOLR2 GALNT10 GALNT6 GATA6 GATM GCH1 GINS1 GJB1 GMPR GOLGA8A GOLIM4 GPR137B GPR171 GPX2 GSTA4 GZMB HBB HELLS
HEPH HERC5 HERC6 HLA-DRB1 HMGB3 HMGCS2 HNMT HOPX HOXC6 HPGD HS3ST1 HSD17B7 HSPA2 HSPB7 ID4 IFI27 IFI44 IFI44L IFI6 IFIH1 IFIT1 IFIT3 IFITM1 IKZF1 IL17RB
IRF7 IRF9 ISG15 ITGAV ITGB4 JADE2 KCNE4 KIF14 KIT KRAS KRT20 LAMP5 LAPTM4B LEF1 LGALS3BP LGALS4 LGR5 LONP2 LPAR1 LRRN3 LYZ MAFB MAGED1 MAMLD1 MANSC1
MARCKSL1 MERTK MKNK1 MOXD1 MPC2 MX1 MX2 MYBPC1 NAT1 NCOA2 NEFM NEK7 NME4 NRGN NUSAP1 OAS1 OAS2 OAS3 OASL P2RY14 PCLAF PCNA PDE4DIP PDGFRA PENK
PGAM1 PHLDA1 PHOX2B PLCB1 PLEK PMP22 POF1B POLE2 POSTN PPBP PPIF PRC1 PTGDS RAMP1 RGL1 RGS4 RNASE1 RSAD2 SAMSN1 SCGB2A2 SELENOP SEMA5A SERPINA1 SERPINA5 SERPINE2
SIGLEC1 SLAMF1 SLC12A2 SLC1A1 SLC2A1 SLC6A2 SLCO2B1 SLN SMC1A SNF8 SNRNP25 SNX11 SOX9 SP110 SPINK1 SPINK2 SPP1 STAB1 STUB1 SULT1C2 TCN1 TEFM TFEC TFF3 THBS2
TIMP3 TLR2 TLR4 TM7SF2 TMEM106C TMEM14A TMEM176A TMEM176B TNFSF10 TOX3 TRIM22 TSPAN8 TUBB4A TYMS UGT2B15 UGT2B28 USH1C USP18 VCAM1 WT1 XAF1 ZEB2 ZWINT
